Organism: Homo sapiens
Source: Enrichr library LINCS L1000 Chem Pert
Set type: genes differentially expressed after treatment with a drug or compound
Resource: https://clue.io/

Up-regulated or higher (81):
ACAA2, ADCY9, AGER, AKAP13, ALDH9A1, ALDOA, ALPL, ARHGAP19, BBIP1, C2CD2L, CALU, CDK10, CIB2, CLCNKB, CLEC1B, CLEC2B, CLTA, CNOT7, COPZ1, CPNE6, CSNK1G3, CTBP2, CTSZ, CXCR5, DBP,
DCAF6, DNAJC15, DNASE2, DOCK9, DTNA, DTX2, ECEL1, EPS8L2, EXT2, GABRP, GJD2, GLO1, HAB1, HAVCR1, HBB, HUS1, IDH3A, IGF2R, IGFALS, IL12A, IL22RA1, KRT31, LOC145678, LOX, MPP3,
MRPL24, MTHFD2, MVB12B, NEU2, NOX4, NPAS1, NR0B1, NR0B2, NUDT7, P2RY14, P2RY2, PATJ, PCMT1, PHC1, PMS2P3, PPFIBP2, PPIA, PTPRC, RETSAT, RRN3, SMYD3, TCF12, TCF3, WWC2, YWHAH-AS1,
ZNF783, ZNF787, ZNF79, ZNHIT2, ZNHIT3, ZNHIT6

Down-regulated or lower (134):
A1CF, ABCC3, ABCF1, ACAT1, ACTB, ANP32A, ANXA11, ANXA5, AP3S2, APOC4, APOD, AQP1, ARG2, ARID5B, ARL4D, ARMCX6, ARPP19, ASGR2, ASH1L, ASPHD1, ATP5PD, AUP1, BMP5, BMS1, BRCA2,
BSPRY, C2, CALU, CARMIL1, CASP3, CBR3, CCN2, CD163, CD84, CD86, CDC45, CDK18, CENPC, CHI3L1, CHIC2, CIAO3, CNIH1, COA1, COL2A1, COL9A2, COPZ2, CRBN, CTRL, CUL4B, CYLD,
CYP27B1, CYP4A11, DAG1, DAP, DAXX, DCTD, DHPS, DICER1, DKC1, DNAJA3, DNALI1, DR1, DYRK1B, EED, EIF4E2, ELAC1, EML3, ENTPD1, ERCC5, EXOC3, FABP5, FAM135A, FAM13A, FBXL12, FEZ2,
FOXC2, FPR3, FUS, GABRR2, GATA3, GBE1, GJB1, GNAS, GTF2E2, HADH, HCG4B, HDGFL3, HEG1, HFE, HIKESHI, HMG20B, HMX1, HROB, HSPH1, ICAM3, IGF2R, IGHM, IPO13, IQGAP1, JADE2,
JMJD6, KAT6A, KCTD12, KHDC4, KLHL21, MELK, METRN, MNAT1, NNT, NREP, NRG1, OXA1L, PAK6, PLPP1, PLSCR3, PSMD2, PSME2, PTK2B, PXDC1, RAB3GAP1, RHOV, SKIC2, SLC25A14, SMNDC1, SOX11,
STAT3, STAT5B, TASOR2, TIMCC, TMCO1, TOMM70, TRMT5, USP14, ZNF586

Gene set: CPC004 HEPG2 6H-daunorubicin-10.0
